Inflammation Impairs Pneumococcal Carriage GSE117580 1
Homo sapiens, Enrichr library RNAseq Automatic GEO Signatures Human

Study: GSE117580
Set type: genes differentially expressed between conditions of a GEO RNA-seq study

Up-regulated or higher (250):
AATF, AC004870.5, AC009950.1, AC093616.4, AC096579.13, ADA, ADAMTSL5, ADAP1, ADARB1, ADAT1, ADCY7, ADSL, AEN, AGAP2, AGTPBP1, AHRR, AIFM2, ANKK1, ANP32A, ARB2BP, ARHGAP15, ARHGEF1, ARHGEF7, ARID3B, ATG3,
ATP8B2, BABAM2, BEND3P1, BEST1, BRIX1, C3orf70, C8orf48, C9orf78, CACYBP, CCDC192, CCNK, CCT2, CCT3, CCT4, CCT8, CD101, CD163L1, CD209, CDC16, CDCP1, CEBPZ, CEP192, CFD, CHMP4A, CKLF,
CLIC1, CLPB, CORO7-PAM16, CPNE1, CPSF7, CREM, CSNK2A1, CUL1, CYSLTR2, CYTIP, DCAF13, DDX47, DGCR6, DOK2, DYNLL2, EAF2, ECHDC3, EGFL6, EIF3F, EIF5, ELP1, EPRS1, ERP27, ESYT1, FASTKD2,
FBXL16, FCMR, FCRL5, FIBP, FKBP9P1, FLNB, FN3KRP, FYN, GDI2, GLI2, GNA12, GNAI2, GOT2, GRAMD1A, GRB2, GSTM1, HASPIN, HCG4P5, HEYL, HMGN4, HNRNPH3, HNRNPU, HSD17B6, HSP90AB1, HSPA4,
HSPA5, IGHA2, IGHG1, IGLC3, INO80, INVS, IPO7, IRAK4, ITGAE, JOSD1, KHK, LARS2, LOC102724594, LRFN1, LTA4H, MAGOHB, MAIP1, MAPRE1, MAPRE2, MARCHF1, MBNL1, MCUR1, MEAK7, METTL16, MFHAS1,
MLC1, MPHOSPH10, MTHFD1, MTM1, MYO7A, NAA15, NAP1L4, NBDY, NDUFAF1, NGLY1, NHSL2, NIFK, NOC4L, NOCT, NOLC1, NOP14, NPIPP1, NPM1, NSFL1C, NSUN2, NUDT2, NUP210, NUP62, OLA1, OXNAD1,
P2RY10, PA2G4, PCDHGA12, PDCD5, PDCD6IPP2, PDE6D, PELO, PIWIL4, PKNOX1, PLAA, PNPO, PPP2R5C, PPRC1, PREX1, PRMT5, PRSS21, PSMD6, PSMF1, PTAFR, PTPN2, PUDP, PUM3, PWP1, RAC2, RAD23A,
RBM14, RBM34, RBMX, RCSD1, REEP6, RGS19, RINL, RNF8, RP11-345J4.5, RP11-371A22.1, RP11-423H2.1, RP11-43F13.1, RP11-550F7.1, RP11-958N24.2, RP11-977G19.10, RPF1, RPP40, RPS2P46, RPS2P5, RRS1, RUMY1, SCARA3, SCLY, SERPINB10, SETBP1,
SETMAR, SHLD3, SIK1, SLC44A5, SLC7A1, SMG1P4, SMIM12, SNRPF, SNX5, SPHK2, SRBD1, SRM, SRP68, ST6GALNAC4, STAT5B, STATH, STIP1, STK10, STK17B, STRAP, SYK, SYNGR3, SYNJ2BP-COX16, TARS2, TASOR,
TBC1D22B, TCP1, TEKT4P2, TESC, THBS1, THEM5, TIPIN, TLN2, TPM3, TRIP6, TVP23C-CDRT4, UBE2N, UGT1A4, UTP14A, VCL, VENTX, VRK1, WDR1, WDR46, XPO6, XYLT1, YBX1, YWHAH, ZFYVE16, ZNF622

Down-regulated or lower (250):
ABCA13, ABCD3, ACAD8, ACVR2A, AJAP1, AKAP8L, ANGPT2, ANO9, AP000769.1, ARL17B, AURKC, BBS10, BCDIN3D, BEX2, BMF, C1orf115, CAAP1, CADPS2, CALCOCO1, CATSPERH, CCNL2, CDRT4, CHPT1, CHST6, CLCN6,
CLCN7, CNTN1, COL6A1, COLGALT2, CPHL1P, CPSF1, CPT1B, CSPG4P12, CTC-448F2.6, CTTNBP2, CWF19L1, CYBRD1, CYP26A1, CYP4F23P, CYP4X1, DAP, DBIL5P, DCST2, DDIT4, DEGS2, DHDH, DHRS3, DMPK, DNAJC19P5, DXO,
DYNC1LI2, ECHDC2, ELAPOR2, ENC1, EPM2A, ERLEC1P1, EXD3, EXPH5, FAM221B, FAM229A, FAM76B, FBXL20, FBXO48, FBXW4, FERMT2, FKBP14, FZD4, GAD1, GCGR, GDPD5, GGT2P, GIGYF1, GLB1L3, GPHRA, GPRC5B,
GRAMD4P3, GRIN1, HIP1R, HLA-C, HLA-DQB1, HLA-DRB5, HLA-H, HLA-V, HMG20A, IFI27, IGIP, IKZF5, INPP5J, IRF9, KBTBD6, KBTBD7, KCNB1, KCNJ14, KLHDC7A, KLHL24, LARGE2, LDHC, LDHD, LGALS9C, LGR6,
LINC00680, LRIG2, LSAMP, LSP1, MADCAM1, MAN1A1, MAPK8, MFGE8, MICA, MITF, MT-ATP6, MT-CO1, MT-CO2, MT-CO3, MT-CYB, MT-ND1, MT-ND2, MT-ND4, MT-ND5, MT-ND6, MTND2P28, MTRNR2L1, MYLK4, NANOGP7, NATD1,
NBPF26, NLGN3, NPPA, NPSR1, NR2C1, NUAK1, PALM2AKAP2, PAQR6, PARM1, PARS2, PCDHB11, PCGF3, PDP2, PI4KAP2, PIDD1, PLCB1, PLEKHA4, PLEKHH1, PLPP3, PMM1, PNPLA7, POU2F1, PPM1H, PPP6R2, PTN,
PTPRG, RGPD5, RGS7BP, RIPOR3, RNF207, RP11-291L22.9, RP11-428P16.2, RP11-540D14.8, RP11-5A19.5, RP11-644F5.10, RP13-104F24.3, RP4-669L17.8, RPL9, RRAGB, RSRP1, RTEL1, SACK1E, SALL4, SCPEP1, SERHL2, SH3GLB2, SHC2, SHC3, SLC22A5, SLC25A21,
SLC28A3, SLC29A4, SLC30A1, SLC41A3, SLC5A8, SLC6A15, SLC6A6, SLC71A3P, SLC7A14, SLCO1B3, SLCO6A1, SLIT3, SMAD6, SPACA4, SPIN3, SPPL2A, SRSF11, STRC, SUSD2, TAPBP, TBC1D3I, TEP1, TF, THAP3, THNSL2,
TIA1, TLCD4, TLE6, TM2D1, TMEM37, TMEM9, TOP3B, TP53INP1, TRIM23, TRIM73, TRPV1, TVP23C, TXNRD2, UBA7, UBAP1L, UNKL, UPF1, UQCRHL, USP49, UTP20, WASH2P, WASH3P, WASHC2C, WDR55, WFIKKN1,
WNT5A, XRRA1, XXBAC-BPG248L24.12, YIPF6, ZBED8L, ZBTB40, ZC3H6, ZFYVE27, ZNF175, ZNF181, ZNF2, ZNF224, ZNF300, ZNF300P1, ZNF302, ZNF33A, ZNF429, ZNF461, ZNF550, ZNF566, ZNF594, ZNF605, ZNF615, ZNF670, ZNF697
